# BRD-K50302985

Organism: Homo sapiens
Source: Harmonizome dataset LINCS L1000 CMAP Chemical Perturbation Consensus Signatures
Set type: small molecule perturbation
Association: gene-small molecule associations by differential expression of gene following small molecule perturbation
Measurement: gene expression by L1000 assay

Increased expression (21):
IL17A, UIMC1, BTBD3, BAD, PLS1, PTK2, NRTN, MTERF4, ZBBX, DCUN1D4, PADI4, TUBB4A, PCDH7, CHRNA3, NME8, HRH3, CDA, DNAI1, CLC, METTL17, ZCCHC14

Decreased expression (17):
MAT2A POLG2 UBE3C TLR4 RBM34 ARHGEF9 THTPA SLC27A3 SEMA3D MT2A TRPV2 UNC13A KCNA4 ARL6IP5 GSTT1 LGALS1 ID4
